Gene list: 3hr nicotinic acid
Species: Rattus norvegicus
Database: Enrichr library TG GATES 2020
Set type: genes differentially expressed in rat or human cells and tissues after a compound
Resource: https://toxico.nibiohn.go.jp/english/

Genes (113):
Ablim3 Alas1 ALDR5 Ankrd33b Asns Atp1b1 Atp8b1 Bet1l Brd10 Btg2 C5l1 Ca7 Cflar Coq10b Crebrf Crym Cxcl1 Dtx4 Edc3 Edem1 Egr1 Eif1a Eif4ebp3 Elapor1 Eva1a
Fam149a Fbxl17l1 Fkbp5 Foxo3 Ggact Gnl3 Got1 Gpd2 Gpr146 Gtpbp4 Hacl1 Hamp Hes1 Hhex Id4 Ier3 Il6r Il6st Inhba Inhbe Inpp1 Insig1 Junb Klf10 Klf13
LOC102553824 Lpin1 Lyst Mapkapk2 Myc Nampt Nedd9 Nfe2 Nnmt Nr1d1 Nrip1 Nupr1 Onecut2 Osbpl11 P2ry1 P4ha1 Per2 Phldb2 Pip4p2 Plaat1 Plcxd2 Ppargc1a Ppp1r10 Ppp1r3b Pptc7
Prelid2 Procr Prps2 Pxylp1 Rapgef4 Rapgef5 Rasgef1b Rbm47 RGD1559600 Rgs16 Rtn4rl1 Sds Sh2d4a Sh3bp5 Shb Slc16a13 Slc25a15 Slc34a2 Spats2l Spice1 Stard13 Tbc1d10a Tcp11l2 Tfrc Tgif1
Thoc5 Tle1 Tmem86a Trak2 Trim14 Trim36 Tsku Tuba4a Tusc3 Vgll4 Wwc1 Xiap Zfp385b
